A-CA-04-2009(H1N1)_0Hour_None_GSE37571
Homo sapiens, Harmonizome dataset GEO Signatures of Differentially Expressed Genes for Viral Infections

Study: GSE37571
Link: http://www.ncbi.nlm.nih.gov/geo/query/acc.cgi?acc=GSE37571
Set type: virus perturbation
Association: gene-virus associations by differential expression of gene following viral infection
Measurement: gene expression by microarray

Increased expression (300):
PHF3, ADCYAP1R1, DAOA, PTPN2, FMNL3, UBXN4, RPAP3, IDI1, TAOK3, CDX2, SIK2, KBTBD2, E2F4, HNF1B, TMEM126B, MARCHF1, NUDT16L2P, HLA-J, RASSF9, ZNF577, MYNN, PARP1, BACH1, TEKT1, EIF5,
ATXN7L3B, TSPAN31, QTMAN, PAFAH1B1, ARID4B, SGPP1, RAB3GAP2, SPRR4, SETD3, CENPQ, WAC, TAGAP, ECT2, ZG16, PHF20, PICALM, ANKRD17, MLLT6, AQR, PRELP, PRDM7, STAU1, LMOD1, ERBIN, POTEE,
OSBP2, FAM133A, SPATA16, ZNF287, BCOR, KCNJ2-AS1, WNT7B, PUS10, ZMYM2, CACNA1D, LRRC8B, GPR171, HNRNPF, SIAE, TCAIM, CORIN, LOC100130920, HSPB6, LTN1, MSMO1, NR3C1, ICOS, MYO1G, ECD, PLA2R1,
ZNF646, SLC2A3, TPSD1, INSM1, ALKAL2, AIDA, NUFIP1, DYNC1LI1, GRM3, KCNK12, DENND11, KLHL23, BEST1, PYGL, TCEAL9, HPR, CPS1, RMND5A, MC4R, CTDSPL, ST7L, LACTB2, PLPP7, CSPG4, ANXA3,
SRP72, PMCH, GPR26, NT5DC1, SGO2, AGTPBP1, NCOA6, CNGB3, PPP3CA, KCTD1, DNAH11, TRAT1, PABIR1, FAM120C, MTX2, LINC00515, SBF2, SRRT, PUM1, COL13A1, ABI1, CAMSAP1, DEFA6, BNC2, BSN-DT,
CANX, WASF1, UBXN7, ABCE1, SNED1, KLHL2, TERF1, TJP2, UNC5B, CDH11, CYP2A7P1, DYNC2H1, PODNL1, FEZ2, EIF4B, NPAS3, AGAP1, SNX9, CYP51A1, ASXL2, ACAP2, NMRAL2P, NRG3, CHIAP2, AIF1L,
SIGLEC11, HSD17B12, SH3BGRL2, NUP153, CDH17, CHERP, LOC399815, HSD17B4, GPC6, PPARA, VDAC1, ZNF347, DUSP6, ODF2L, LOC100289094, TREML4, XPOT, SOAT1, ZNF407, PKP4, WFDC13, AKR1D1, NUDCD1, ERMP1, CALCR,
CCNG2, TTC17, PLEKHG3, GORASP1, DNAJA3, LOC100132363, PHIP, KRT77, CATSPER3, LOC100131938, MATR3, SEC11A, BRCA1, IKZF5, CAMP, FAAP24, SP140, PRDM9, SLC35A3, CD164, GLRA3, ADCY7, HLA-F, SMAD2, IL22,
RFWD3, CCDC144A, ANKRD11, ESR2, ANLN, CEP55, SCGB2A1, INTU, VPS35, WWTR1-AS1, PPP1R9A, SLC38A4, GAFA2, C11orf87, NFYB, LOC729603, MMS19, GJA1, PSIP1, IMMT, CER1, MPIG6B, SAXO2, PGK1, FAM135A,
CENPF, SPATA8, CLINT1, RAPGEF4, CIDEA, NFE2L2, ABCA1, STRN, ZDHHC15, SYCP2, HOXB2, ANO5, LCORL, KAT2A, CCKBR, PGAM2, USP33, SAMD9, FKSG29, GLIS1, NAIP, KCTD4, KIAA1191, KYNU, RAI14,
RCN3, PCM1, AKAP6, DOCK10, GNAI3, DDX52, IFT74, P4HA3, ZNF69, LOC100506122, ESRRB, SLC13A4, TBCA, SPHKAP, USP53, DIMT1, ENPP3, CRYGA, PRRC2B, TRGV5, HDAC4, USP21, ARMC10, VPREB1, USP13,
KL, RALA, POLR2B, MIA2, C16orf78, SORCS3, SELP, DEMA1, NUP42, BIVM, CCDC14, MYH6, POLR3C, C6orf118, AK2, GLUL, UBR2, TSPYL6, RHOT1, LMO3, OXCT1, DAPP1, RBPJL, C4orf46, LOC100509814

Decreased expression (300):
LMCD1 FBXO2 LOC100506990 RGPD6 GBP1 CSRP1 ABCA9 FGD4 FHAD1 BCAS4 ZSCAN16 ATP5IF1 CYP2R1 ZFYVE9 BRD2 PGLYRP2 NDEL1 UROC1 ATP6AP1 TEF SPECC1 GGT8P TIPE2 LNX1 LOC643355
PTPRO TSEN34 SLC4A11 IFITM4P RPL27A CRLF3 C11orf96 SPDYE1 NTN1 VPS26C GTF2H4 MFNG COQ3 SEMA3G ZRSR2 ERVH-6 GPRC5A RAB36 CARD14 ANG CBX1 COL18A1 DNAJC7 BCL2L11 TAGLN
SYNE1 LOC645752 CLASRP AMOTL2 LAYN TMEM88 RNF113A C3orf18 PRKN TNFRSF17 ARHGEF25 UCKL1 TRAF4 TRPM3 PLXND1 OTUD5 ADSS1 GGT7 COX14 TMC6 RAB33A LINC00467 RAB20 AFP STAT3
AP1M1 IQCE HYAL1 NABP1 HNF4A GSTM1 PIK3IP1 HIVEP3 AMHR2 LOC100506388 AQP3 ZNF780B MRPL53 KCNG3 SPOCD1 SLC29A4 YAP1 FOXD4 PRTG PDAP1 SLC6A10P ZNF264 ARHGAP44 ETS2 CXCR2P1
GRIP2 CACNA1I FGF5 DACT1 VWC2 CD96 ZNF610 LOC100996425 SDC4 ZNF251 LRRC4C CAMKK2 ZNF561 GLP2R CARMN TBX20 SLC7A5 FAM13B ERCC8 TGFBRAP1 HGS FBXO46 ATP5ME CHADL FPR1
FAM3B THAP7-AS1 MYADM DACH1 SOCS7 GLOD4 ADH1A FKBP10 PF4V1 ELL2 GAS7 SEPHS1 SH3RF1 DLX2 SFXN3 RTL5 GRPEL2 DIPK1C SUPT4H1 NCF2 TMEM65 DPH3 LOC284242 SPAG6 TAF7L
SVOPL STK24 BASP1-AS1 GABRG3 RASSF3 CCDC47 BIN2 RASGEF1A ZNF275 PRSS27 SCRN2 STX1A ZNF791 POSTN MGAT4C SRCAP MFGE8 LOC730183 MMGT1 ZBTB43 SELENOW BEGAIN PRR7 AAR2 FLT3LG
HPN LINC01555 SSTR1 NPPB HRCT1 TSPOAP1-AS1 DENND3 DAPK3 MAPK8IP3 RNU12 PTPRN2 PMS2P3 SERTAD4-AS1 PPP2CA ECHDC2 PURG XPO7 TAF15 SLC39A7 PXT1 ARL5B VSTM2L DKK3 DSCR4 ZIK1
ACOT1 COBLL1 LRRC32 DPEP1 DEFB123 SLC30A1 AK1 UQCR10 OCR1 DYNLL2 POGK KLHDC4 FOSL2 NDUFS5 TRPV6 RNF121 IFNB1 CHKA IQCF5 ADGRE1 CD38 ARG1 KCND3 CLCN6 CARD10
UBE2L3 KDM4D NFIX ENDOD1 FBXL17 SNHG8 CST6 ADPRHL1 CA7 LEP FBXW4 GYPE ADK SYNGR2 RTN4R HIC1 LOC390705 HNRNPUL2 HSPG2 LAT2 PARN AKT1S1 RBM33 PRAMEF16 NPM3
TLE4 EPC2 RHBG MMP20 MIR9-1HG SULT4A1 TOMM34 IKZF1 TCEAL3 GJD4 TLE3 ZBTB46 NEXN ACADS ZBTB44 CABYR DNM2 SLC35G5 ZNF507 FSCB PROX2 MELTF VEGFA MTCL3 XPA
PARP14 ZNF182 EDN1 CEP290 MARK4 ZNF471 SDCBP2 FBXL15 IGFBP4 STARD8 MIER2 IGFBP5 RAB32 SLC26A9 MRPS18C OTOP1 DUSP1 DPH3P1 SLC26A11 HCAR3 OGT ADAM30 WRAP73 RALGDS COX19
